CPC006 HT29 6H-BRD-A41451487-160.0
Homo sapiens, Enrichr library LINCS L1000 Chem Pert

Set type: genes differentially expressed after treatment with a drug or compound
Resource: https://clue.io/

Up-regulated or higher (11):
- ABCC8 (ATP binding cassette subfamily C member 8)
- ADH5 (alcohol dehydrogenase 5 (class III), chi polypeptide)
- AGBL5 (AGBL carboxypeptidase 5)
- ARL6IP1 (ARL6 interacting reticulophagy regulator 1)
- ASGR2 (asialoglycoprotein receptor 2)
- ASRGL1 (asparaginase and isoaspartyl peptidase 1)
- B4GALT1 (beta-1,4-galactosyltransferase 1)
- C5 (complement C5)
- DDX19A (DEAD-box helicase 19A)
- LINC00472 (long independently transcribed non-coding RNA 472)
- MNAT1 (MNAT1 component of CDK activating kinase)

Down-regulated or lower (3):
NPR2, ADRA1A, IL13RA1
